Gene set: LJP007 A549 24H-WZ-4002-3.33
Species: Homo sapiens
Database: Enrichr library LINCS L1000 Chem Pert
Set type: genes differentially expressed after treatment with a drug or compound
Resource: https://clue.io/

Up-regulated or higher (4):
- CREB1 (cAMP responsive element binding protein 1)
- GPM6B (glycoprotein M6B)
- HTRA1 (HtrA serine peptidase 1)
- SCG5 (secretogranin V)

Down-regulated or lower (1):
- SPR (sepiapterin reductase)
